# P2RY8 knockdown 96h A549

Organism: Homo sapiens
Source: Enrichr library L1000 Kinase and GPCR Perturbations
Set type: genes differentially expressed after knockdown, knockout, mutation or overexpression of the named gene
Resource: https://clue.io/

Up-regulated or higher (300):
XPNPEP3, TMEM135, CARD8, ATF5, STAU2, KRT8, ACTR8, ANGPTL7, PCNX2, CORT, RPS14P3, PITPNA, TTLL7, PTCD3, ESR1, GSTCD, AAR2, TBC1D30, ABCD4, EIF2S2, EWSR1, FH, HDAC6, SHH, ZFAND3,
CCZ1, TPD52L1, SPIN1, MATK, BMP6, CUL2, ONECUT1, TTLL5, RBM12B, CCDC30, ZNF205, NUCKS1, DDX51, RFX2, SUPT7L, FAM106A, COLQ, ZFHX2, KIR2DL5A, SEMA6A, STRADA, CPNE1, USE1, IKBKG, TMEM186,
THAP1, COX7A2, ZNF205-AS1, SREBF1, CD47, APPBP2, PMS2P2, SLC27A5, BTN2A1, TLR4, RPS6KB1, SHPK, MAL, UCP1, RTN1, HNRNPH1, TBCD, FLII, CBX8, UTP25, CCDC106, POLD2, ABCB8, DEF6, CROCC,
HMGCS1, R3HCC1, HNRNPL, GMIP, TIMM17A, IFT20, PNO1, EIF4B, ATP5MC2, FSCN2, ZNF839, DPM3, LDHA, KIF25, CD22, TSSC4, LYPLA2, MZF1, RRS1, SUZ12P1, DGKG, SMIM7, HSD17B7, MSH3, NAP1L4,
DDR1-DT, CCDC40, HCFC1, KLHL29, HNRNPM, BPY2, TKFC, TTC27, AMPD2, IFNB1, NECAB3, KSR1, INTS7, CFH, FAM182B, MUC4, ZNF518A, ZBTB22, GSTM1, ASMTL-AS1, HNF1B, HLA-DRB4, NOL7, KCNF1, MRTFA,
KNOP1, ENTPD2, RABEPK, DUS4L, AGBL5, CHTOP, TRIO, POFUT2, ADAMTS7, DMXL2, SLC22A7, PSMA5, PDCD6, SEPTIN6, KCNIP2, KBTBD4, RPS21, NUDT6, CACYBP, OSGIN2, RBL2, U2AF1, VIPAS39, DDX17, IDUA,
RGS9, ELOA, PTGES2, SIVA1, ENTPD6, CYC1, TXNIP, PPWD1, TUT1, MRM1, BBS1, IFT22, ICAM3, SHBG, ZNF136, CBX6, DHDDS, PIH1D1, PTRH2, GRM8, AGAP2, WDR3, DDO, H2AC15, PTMS,
RPS9, LIN7A, B9D1, FAM114A1, KLRC3, SRRM1, ANXA2P3, HIF3A, ADSL, EVI5, MST1, PDE4D, FAM120C, CSTPP1, HOXA7, MRPL16, SH2B1, RASSF4, OBSL1, GMPPA, ZNF586, MYL5, GCAT, COQ3, SMA4,
LOC729164, PLXNC1, FKBP2, MYL9, ZNRF4, RRP7A, TSR1, MKKS, ZNF337, KCNQ4, PDE6G, GDF11, CDO1, MRPS7, FAM124B, BICRA, ZNF329, U2AF2, TTLL12, PACSIN2, MOCS3, IFT122, AARSD1, GSK3A, MTUS2,
LOC79999, DYSF, SLC39A9, ODF1, ZNF528, FAAP100, NPM3, MLLT10, QTGAL, PSMD12, SEPTIN9, SLC46A3, CASP6, PTPA, FAM66D, GBP2, METTL1, ICA1, ZBTB40, GCDH, CELF1, DUT, TARDBP, ADAMTS9, QKI,
ZNF408, ZNF587, MMADHC, CCHCR1, MUC6, EIF2B1, RPL7, HOXA5, SLC35A5, PKNOX1, ADAM15, CDKN2C, KRT8P12, NPHP4, IMPDH2, ITPK1, ZNF14, PPRC1, USP48, GOSR1, CYBC1, FTO, TWNK, SNRPA1, ZC3H15,
CSNK1D, GPATCH3, CLUH, SFI1, RRP12, PSMD11, CLCN4, CCDC57, DYRK1B, NECTIN2, CENPS, KIAA0753, AKAP17A, PAK4, HPS6, PNPLA2, MTUS1, CD63, FUBP1, SERHL2, IVD, GYG1, SLC18A3, SYMPK, IFT27

Down-regulated or lower (300):
ABCA4, ABCC1, ABCD2, ABHD2, ABI2, ACADL, ACADVL, ACAP2, ACP5, ACRV1, ADAM2, ADAM20, ADAM23, ADCY1, ADCY10, ADH7, AGFG2, AKIRIN2-AS1, AMHR2, AMMECR1, ANKRD12, ANXA2, AQP2, ARAP1, ARPC3,
ASCL2, BAG6, BOK, BRCC3, BRSK2, BSN, BTBD18, C10orf88, CABP5, CAMKK2, CBL, CBLB, CCAR2, CCDC93, CCN2, CCT5, CD226, CDC14A, CDK5, CENPM, CEP170B, CERS4, CHRNA4, CIITA, CKAP4,
CLEC2D, CLN3, CNNM2, COL18A1, CPA4, CRY2, CSNK2B, CTSL, CWF19L1, CXCR6, DCAF10, DDX47, DLK2, DNAJB5, DOCK5, DPYS, DPYSL4, DSG1, EAF2, EEF1A2, EI24, ELF4, ELK4, ELOVL1, ENDOU,
ETS1, EXOC5, EXT1, F2RL2, FGD1, FIS1, FLJ13224, FLT3LG, FOXB1, FOXE3, FZR1, GAN, GC, GDAP1L1, GFRA4, GINS3, GJA1, GLI2, GMEB1, GOLT1B, GPR50, GRM1, GTF2E2, GTF2H1, H2AC13,
H2AC14, H2BC11, H2BC14, H2BC6, HHLA2, HIC1, HK2, HLA-B, HLA-G, HSD17B1, HTR1F, IDH1, IGF2R, IGHG1, IKZF3, IL22, IL4, IMPG2, ITSN2, JMJD7, KCMF1, KCNA2, KCNG1, KLF8, KLHL7,
KRT37, KRT81, KRT84, LILRB2, LMTK2, LOC646934, LOXL2, LRRC42, LRRC8E, LTA, LTB, MAPK11, MAPK8IP1, MBNL2, MBOAT7, MCM3AP, MCPH1, MEN1, MEPE, MET, MGAT5, MICU1, MINDY2, MLST8, MMP11,
MOGAT2, MPL, MSH2, MSTN, MSX2, MTDH, MTM1, MTMR1, NABP1, NAGPA, NCAN, NCS1, NDUFA2, NDUFA9, NECTIN1, NEU2, NIPBL, NPBWR2, NPHS2, NPTX2, NRP2, NTN3, NTSR1, OPN1SW, OPRL1,
OTUD7B, PAIP2B, PALB2, PAOX, PDZRN3, PEG10, PFN1, PHLDA1, PICK1, PIGQ, PKD2L2, PKLR, PLEKHA6, PLK3, PLXNA2, PMAIP1, POGLUT1, POLH, POU6F1, PPP1R26, PPP2CB, PPP2R5A, PRDM10, PRKY, PRMT8,
PRRC2B, PRX, PTPN14, PTPN21, PTPN9, PTPRJ, PXMP4, PXN, RAB7A, RAD51AP1, RAN, RBM19, RCE1, RFC4, RFPL2, RGCC, RND3, RNF208, RNF32, RRAGB, S100A6, S100G, SAP130, SAV1, SC5D,
SCAND2P, SCGB1D2, SCGB2A1, SDC1, SDC2, SDHA, SEC22A, SEMA4F, SENP7, SERGEF, SESN1, SFT2D2, SH3GLB1, SKIL, SLC10A3, SLC12A4, SLC20A2, SLC25A42, SLC38A1, SLC5A2, SLC7A5, SMG6, SMYD3, SNTB2, SOS1,
SP100, SPRED2, SPTBN2, SRP14, SSR2, SSTR2, ST8SIA3, STOML2, STX4, SYT5, TEDAR, TFDP3, TIMP1, TMEM132A, TMEM74B, TMEM8B, TMPRSS11D, TNFRSF21, TNIP3, TNPO2, TOLLIP, TP53AIP1, TP63, TRAV8-3, TRIM17,
TRIM21, TSPO2, TSSK1B, TTC22, TTC39A, TTTY14, TUBB3, UBA6, UBQLN3, UBR5, UNC93A, USP47, UTS2, UTY, VAV2, WDR18, WRN, XPO4, ZBTB7A, ZDHHC24, ZER1, ZFP36L1, ZNF280A, ZNF79, ZSCAN32
